Gene set: HD Grade 2 Markers In Human Caudate Nucleus (HG-U133A) GSE3790
Species: Mus musculus
Database: Enrichr library HDSigDB Mouse 2021
Study: GSE3790
Set type: gene signatures collected for Huntington's disease research
Resource: https://www.hdinhd.org/

Genes (1396):
Aak1, Aasdhppt, Abca1, Abl1, Ablim1, Acacb, Acadvl, Ache, Ackr3, Acly, Acot7, Actb, Actl6b, Actn1, Actn2, Actr10, Actr2, Actr3b, Adam23, Adamts1, Adamts3, Adamtsl3, Adarb1, Adcy1, Adcy2,
Adcy3, Adcy9, Add2, Add3, Adgra3, Adgrb2, Adgrb3, Adgrl1, Adipor2, Adora2a, Aebp1, Aff1, Agap2, Agbl2, Agt, Ahcyl1, Ahnak, Ahnak2, Ak1, Ak5, Ak6, Akap11, Akap12, Aldh1l1, Aldh4a1,
Aldh6a1, Amotl2, Ampd2, Amph, Angpt1, Angptl4, Ankhd1, Ankmy2, Ano3, Anp32b, Anxa1, Anxa2, Anxa5, Anxa6, Ap1g2, Ap1s1, Ap3b2, Aplnr, Apoc1, Apold1, Aqp1, Aqp4, Arf3, Arf4, Arg2,
Arhgap29, Arhgap32, Arhgap44, Arhgap5, Arhgdia, Arhgef10, Arhgef40, Arhgef6, Arhgef9, Armcx2, Arpc2, Arpc5l, Arpp19, Arpp21, Ascl1, Atf3, Atp1a1, Atp1a2, Atp1a3, Atp2a2, Atp2b1, Atp2b2, Atp2b3, Atp2b4, Atp6ap2,
Atp6v0c, Atp6v1a, Atp6v1b2, Atp6v1d, Atp6v1e1, Atp6v1g2, Atp6v1h, Atp8a1, Atp8a2, Atp8b1, Atrnl1, Azgp1, B3galnt1, B3gnt2, B4galt6, Bag3, Baiap2, Baiap3, Banp, Bard1, Basp1, Baz2b, Bbox1, Bbx, Bcas1,
Bcl11a, Bcl11b, Bcl2, Bcl6, Bcr, Bdh2, Bex1, Bex6, Bgn, Bhlhe41, Blcap, Bmp7, Brinp1, Brsk2, Bscl2, Bsn, Bspry, Btbd8, Btg1, Bzw2, C1qa, C1qb, C2cd2l, C3, C4b,
Cabp1, Cacna1a, Cacna1i, Cacna2d3, Cacnb2, Cacnb3, Cacnb4, Cacng3, Cacng4, Calb1, Calcoco2, Cald1, Calm1, Calm2, Calm3, Caly, Camk1, Camk1d, Camk1g, Camk2a, Camk2b, Camk2g, Camk2n1, Camkk2, Camkv,
Camsap1, Camta1, Camta2, Cap2, Capn2, Capn3, Casc3, Cast, Cav1, Cavin1, Cbfb, Cbx6, Ccdc85b, Ccdc88c, Ccl2, Ccn1, Ccp110, Cct2, Cd14, Cd163, Cd164, Cd200, Cd44, Cd63, Cd74,
Cd81, Cdc14b, Cdc40, Cdc42, Cdc42ep4, Cdc50a, Cdh12, Cdh18, Cdh19, Cdh6, Cdh7, Cdhr1, Cdip1, Cdk14, Cdk18, Cdk19, Cdk2ap1rt, Cdk5, Cdk5r1, Cdk5r2, Cdkn1c, Cdkn2d, Cdo1, Cdr1, Cdr2,
Cebpd, Celf3, Cep170b, Cep350, Cers1, Cetn3, Cgref1, Chd3, Chd7, Chgb, Chl1, Chmp3, Chn1, Chrm3, Chst15, Chst3, Chsy1, Cib1, Cisd1, Cit, Ckap4, Clasp2, Clcn4, Cldn5, Clic1,
Clic4, Clip2, Clk1, Clmn, Clptm1, Cltb, Clu, Cmtm6, Cnksr2, Cnnm1, Cnot2, Cnr1, Coch, Col4a5, Col6a2, Cort, Cotl1, Cox7a2l, Coxfa4, Cp, Cpne3, Creb3l2, Crlf1, Cryab, Crym,
Csgalnact1, Cspg5, Csrnp3, Csrp1, Csrp2, Ctbp2, Ctdsp2, Ctsh, Cx3cl1, Cxcl12, Cxcr4, Cycs, Cyfip2, Cyld, Cyp46a1, Cyria, Daam1, Daam2, Dach1, Dag1, Dapk1, Dbi, Dbp, Dbt, Dcaf6,
Dclk1, Dcph1, Dctn3, Dcx, Dda1, Ddah1, Ddah2, Ddhd2, Ddit4, Ddn, Ddo, Ddr1, Ddr2, Ddx17, Ddx39a, Ddx3x, Ddx3y, Deaf1, Dennd1b, Depp1, Dera, Dgkb, Dgki, Dgkz, Dguok,
Dhrs11, Diaph2, Dicer1, Diras2, Dkk3, Dlc1, Dlec1, Dlg2, Dlg4, Dlg5, Dlgap2, Dlgap4, Dmtn, Dmxl2, Dnaja2, Dnajb1, Dnajb2, Dnajb6, Dnajc12, Dnali1, Dnm1, Dnm1l, Dnm3, Dock3, Dock4,
Dpp6, Dpy19l4, Dpysl3, Dpysl4, Drd1, Drd2, Dse, Dtna, Dusp1, Dusp8, Dync1i1, Dync1li2, Dynlt3, Echdc2, Ecm2, Ecpas, Eef1a2, Eef1d, Efemp1, Efhc1, Efhd1, Efna1, Efnb3, Egfr, Egr1,
Egr3, Egr4, Eid1, Eif4ebp3, Elapor1, Elovl4, Eml1, Emp1, Emp3, Emx2, Enah, Enc1, Eno2, Ensa, Entpd3, Entpd6, Epb41l1, Epcam, Ephb6, Ephx1, Eps8, Erbb2, Erbin, Erlin2, Etv1,
Evl, Extl2, Eya1, Ezr, F12, Fabp5, Fads1, Faim2, Fam107a, Fam13a, Fam149a, Fam216a, Fam234b, Fam3c, Far2, Fat1, Fbxl15, Fbxl18, Fbxo3, Fbxo34, Fbxo41, Fchsd2, Fdft1, Fermt2, Fgf1,
Fgf12, Fgf13, Fgf14, Fgf2, Fgf9, Fgfr1, Fgfr3, Fig4, Fkbp11, Fkbp1a, Fkbp1b, Flna, Fnbp1, Fnbp1l, Fndc3b, Focad, Fos, Foxn3, Foxp1, Fry, Fryl, Fstl1, Fubp3, Fxr1, Fxyd1,
Fxyd7, Fyn, Fzd5, Fzd8, G3bp1, G3bp2, Gab2, Gabarapl1, Gabbr1, Gabbr2, Gabra1, Gabra4, Gabra5, Gabrb3, Gabrd, Gabrg2, Gad1, Gad2, Gadd45b, Gap43, Garem1, Garre1, Gas7, Gatm, Gbp2b,
Gde1, Gdf1, Gem, Gfap, Ghitm, Gja1, Glrb, Gls, Gls2, Gmnn, Gmpr, Gnai3, Gnal, Gnao1, Gnb1, Gnb5, Gng12, Gng3, Gng7, Gnptab, Gns, Golga2, Golim4, Golm1, Got1,
Gp1bb, Gpc4, Gpc5, Gphn, Gpr17, Gpr6, Gpr88, Gprasp1, Gramd1c, Grb10, Gria1, Gria2, Gria3, Grin1, Grm1, Grm3, Grm5, Gsn, Guca1a, Gucy1a1, Gucy1b1, Gulp1, H2ac19, H2aj, H2az1,
Hbp1, Hcls1, Hcn2, Hdac1, Heg1, Heph, Herc6, Hey1, Hif3a, Hint1, Hip1r, Hipk1, Hipk2, Hivep2, Hlf, Hmbox1, Hmces, Hmg20b, Hmgb2, Hmgcr, Hmox2, Hnmt, Homer1, Homer3, Hopx,
Hpca, Hpcal4, Hras, Hrh3, Hsd17b7, Hsdl2, Hspa12a, Hspa13, Hspa1a, Hspa1b, Hspa2, Hspb1, Hspb8, Hsph1, Htr2c, Htr4, Icam2, Icam5, Id1, Id2, Id3, Id4, Idh3g, Ids, Ier5,
Ifitm1, Ifitm2, Ifngr1, Ifrd1, Igf1r, Igfbp3, Igfbp5, Igfbp7, Igsf1, Il13ra1, Il17rb, Il6st, Ina, Inhbb, Inpp4a, Inpp5a, Inpp5f, Insm1, Insr, Ipcef1, Iqcg, Iqgap1, Iqsec1, Irf2, Irs2,
Itfg1, Itga6, Itga7, Itgb1, Itgb1bp1, Itgb4, Itgb8, Itpka, Itpkb, Itpr1, Itprid2, Itsn1, Jcad, Jmjd6, Jph3, Jpt1, Jun, Kalrn, Kank1, Kank2, Katnb1, Kcnab1, Kcnab2, Kcnb1, Kcnd2,
Kcnd3, Kcnf1, Kcnh2, Kcnip1, Kcnip2, Kcnj4, Kcnk1, Kcnn2, Kcnq2, Kcnv1, Kdm3a, Kdm5a, Kif13b, Kif3c, Kif5a, Kifap3, Kl, Klc1, Klf10, Klf2, Klf4, Klf6, Klhdc3, Klhl2, Klhl21,
L1cam, Lamb2, Lamp1, Lamp2, Lamp5, Laptm4a, Laptm5, Large1, Larp7-ps, Lbr, Lcat, Ldb2, Ldha, Ldlr, Ldlrad4, Ldoc1, Lef1, Lgals1, Lgals3, Lgals8, Lgr4, Lhx2, Limk2, Lmo3, Lmo7,
Lmod1, Lpar1, Lpcat4, Lpl, Lpp, Lrig1, Lrp10, Lrp2bp, Lrp3, Lrp4, Lrpap1, Lrrc1, Lrrc49, Lrrc8b, Lrrfip1, Lrrn3, Lrrtm2, Lsm14a, Ltbp1, Ltbp3, Ltf, Ly6e, Ly6h, Lyrm9, Lzts1,
Lzts3, Macf1, Mad1l1, Mafb, Maff, Magel2, Man2a1, Maob, Map1a, Map1s, Map2, Map2k1, Map2k4, Map4, Map4k4, Map4k5, Mapk1, Mapk8ip2, Mapk9, Mapre1, Mapre3, Marchf3, Marchf8, Mark4, Mast3,
Mast4, Mat2a, Matn2, Max, Mbnl2, Mbp, Mcl1, Mcm5, Mcm7, Mctp1, Mcur1, Mdfic, Mdh1, Mdh2, Me3, Meg3, Meis2, Mfsd2b, Mia3, Mical2, Micall2, Mid1ip1, Mif, Mknk2, Mkrn1,
Mlc1, Mllt11, Mmd, Mme, Mn1, Mns1, Moap1, Mobp, Mpdz, Mppe1, Mpped2, Mrpl15, Mrtfb, Msh2, Msn, Mthfd1, Mthfd2, Mxi1, Mxra7, Mybpc1, Myh10, Myl6b, Mylk, Myo10, Myo6,
Myot, Myrf, Myt1l, Myzap, N4bp2l2, Nab1, Nacc2, Nagpa, Nap1l2, Nap1l3, Nasp, Nav2, Nbea, Ncan, Ncdn, Ncs1, Nde1, Ndel1, Ndfip1, Ndrg1, Ndrg3, Ndrg4, Ndst3, Ndufa5, Ndufa8,
Ndufab1, Ndufb2, Ndufs3, Ndufs8, Ndufv2, Neat1, Nebl, Necab2, Necap1, Necap2, Nedd4l, Nefh, Nefl, Nefm, Nek7, Nell2, Neto2, Nfasc, Nfatc1, Nfib, Nfkbia, Nit2, Nlgn1, Nme1, Nmnat2,
Nmt1, Nomo1, Notch1, Notch2, Npas2, Npas3, Npc1, Npc2, Npl, Nptn, Nptx1, Npy, Npy1r, Nr2f1, Nr2f2, Nrgn, Nrip3, Nrxn1, Nrxn3, Nsf, Nsg1, Nsg2, Nt5dc2, Ntrk2, Ntrk3,
Nudt10, Nupr1, Nxt2, Ofd1, Ogdh, Ogdhl, Ola1, Olfm1, Opa1, Opcml, Oprk1, Osbpl11, Osbpl1a, Osbpl8, Oxct1, P2rx5, P2rx7, P4ha2, Pacs2, Pacsin2, Pafah1b1, Paics, Paip1, Paip2b, Pak2,
Pak3, Pak5, Pak6, Palld, Pam, Papola, Papolb, Papss2, Paqr6, Pard3, Parp12, Pask, Pax6, Pbx3, Pbxip1, Pcdh11x, Pcdh8, Pcdh9, Pclo, Pcmt1, Pcnt, Pcp4, Pcsk1, Pcsk1n, Pcsk2,
Pde10a, Pde1b, Pde2a, Pde4dip, Pdlim1, Pdlim2, Pdlim4, Pdlim5, Pdlim7, Pdp1, Pdpk1, Pdyn, Pdzd2, Pecam1, Peg10, Peg3, Penk, Pfkfb3, Pgap4, Pgbd5, Pgk1, Pgrmc1, Phactr1, Phactr2, Phf11c,
Phf24, Phgdh, Phlda1, Phlpp1, Phyhip, Pi4ka, Pidd1, Piezo2, Pik3cb, Pin1rt1, Pja1, Pkn2, Pkp4, Pla1a, Plaat3, Plcb1, Plce1, Plcl2, Pld3, Plekhb1, Plekhb2, Plin1, Plk2, Plod2, Plp2,
Plpp1, Plpp3, Plppr1, Plppr4, Plscr1, Plscr4, Pltp, Plxnb1, Plxnb2, Pmp2, Pnisr, Pnma2, Polr2k, Polr2m, Pon2, Pou3f2, Ppfia1, Ppfia4, Ppp1r16b, Ppp1r1a, Ppp1r7, Ppp2r1a, Ppp2r2b, Ppp3ca, Ppp3cb,
Ppp3r1, Prcp, Prdx6, Prepl, Prkacb, Prkag2, Prkar1b, Prkar2b, Prkcb, Prkcd, Prkcg, Prkch, Prkcz, Prkd3, Prkx, Prmt8, Prodh, Prpf40a, Prr11, Prr7, Psd, Psd3, Psmc3, Psrc1, Ptbp1,
Ptch1, Ptdss1, Ptk2b, Ptma, Ptp4a2, Ptprc, Ptprk, Ptprn, Ptprn2, Ptpro, Ptprr, Ptprt, Pttg1ip, Pxdc1, R3hdm1, Rab13, Rab15, Rab26, Rab29, Rab2a, Rab31, Rab3a, Rab40b, Rab6a, Rab6b,
Rabgap1l, Ralgds, Ralyl, Rap1gap, Rap1gap2, Rapgef3, Rapgef4, Rapgefl1, Rarb, Rarres2, Rasgrp1, Rasgrp2, Rasl12, Rbfox1, Rbfox2, Rbm6, Rbp4, Rbpj, Rcan2, Rdx, Recql, Reep1, Reep5, Rfk, Rftn1,
Rgs1, Rgs14, Rgs17, Rgs2, Rgs20, Rgs4, Rgs7, Rgs9, Rhobtb2, Rhobtb3, Rhoc, Ric8b, Rimbp2, Rims2, Rims3, Rin2, Rit2, Rnase4, Rnf114, Rnf128, Rnf19a, Rnf208, Rnf41, Rnf6, Rnft2,
Ro60, Rock1, Rock2, Rpf1, Rph3a, Rreb1, Rsrp1, Rtn1, Rtn2, Rufy3, Rundc3a, Rundc3b, Rxra, Ryr1, Ryr2, Ryr3, S100a11, S100a6, S100b, Sacs, Safb2, Sall1, Sap30bp, Sash1, Satb2,
Scamp1, Scamp5, Scg2, Scg3, Scg5, Scin, Scn1a, Scn2a, Scn2b, Scn3a, Scn3b, Scn8a, Sdc4, Sec23a, Seh1l, Selenbp1, Selenop, Sema6a, Septin10, Septin11, Septin4, Septin5, Septin8, Serbp1, Serping1,
Serpini1, Sez6l2, Sf1, Sgk1, Sgpl1, Sh3bp4, Sh3bp5, Sh3gl2, Shank2, Shc1, Shc3, Shtn1, Sipa1l1, Six3, Slc12a5, Slc14a1, Slc1a1, Slc1a3, Slc1a6, Slc24a3, Slc25a12, Slc25a22, Slc25a32, Slc25a4, Slc27a6,
Slc39a14, Slc44a1, Slc4a3, Slc5a3, Slc7a11, Slc7a5, Slc8a2, Slc9a6, Slc9a7, Slco3a1, Slco4a1, Slirp, Slit2, Slitrk3, Slitrk5, Slk, Smarcd3, Smc1a, Smim10l1, Smpd3, Smyd3, Snap23, Snap25, Snap91, Snapc5,
Snca, Sncb, Snn, Snrpn, Sntg1, Snurf, Snx10, Snx6, Snx7, Sorbs2, Sorcs3, Sord, Sorl1, Sox2, Sox5, Sox9, Spag1, Spag6l, Spag9, Sparc, Specc1l, Spen, Spock3, Sptb, Sptbn2,
Srd5a1, Srebf1, Srm, Srpx, Srrm2, Sspn, Sst, Ssx2ip, St13, St18, St6galnac5, St8sia3, Stag2, Stk26, Stk3, Stmn2, Stom, Ston1, Stxbp1, Sub1, Sucla2, Sulf1, Sult4a1, Sumo3, Susd4,
Sv2a, Sv2b, Sv2c, Swap70, Syn1, Syn2, Sync, Syncrip, Syne3, Syngr3, Synj1, Synj2, Synm, Syp, Syt1, Syt17, Syt2, Syt5, Tac1, Taf9, Tagln, Tagln2, Tagln3, Tasor, Tax1bp3,
Tbc1d30, Tbc1d9, Tcaf1, Tceal9, Tcf12, Tcf4, Tcf7l2, Tecpr2, Tesc, Tfeb, Tgfbr3, Tgif1, Thoc7, Thy1, Tial1, Timp1, Tjp2, Tmbim1, Tmeff1, Tmem120b, Tmem123, Tmem144, Tmem14a, Tmem158, Tmem176b,
Tmem255a, Tmem268, Tmem35a, Tmem45a, Tmem47, Tmem59l, Tmem63a, Tmem70, Tmod1, Tmx1, Tnc, Tnfrsf1a, Tnpo1, Tns1, Tns2, Tns3, Tob1, Tob2, Tomm20, Tomm34, Tpbg, Tpd52, Tpd52l1, Tppp3, Tpst1,
Tpst2, Tra2a, Trak1, Tram1, Trank1, Tril, Trim37, Trip6, Trpm3, Trps1, Tspan13, Tspan6, Tspan7, Tspo, Tspoap1, Tspyl1, Tspyl2, Tspyl4, Tspyl5, Tst, Tubb2a, Tubb2b, Tubb4a, Tubb4b, Tubgcp4,
Tulp3, Tusc3, Txnip, Tyrobp, Ube2b, Ube2k, Ube2m, Ube2n, Ubxn7, Uchl1, Uchl3, Ugp2, Ulk1, Unc119b, Ung, Uqcrc2, Uqcrfs1, Uqcrh, Uri1, Uros, Usp25, Usp47, Vamp2, Vamp3, Vcam1,
Vcan, Vdac1, Vezf1, Vgll4, Vim, Vldlr, Vopp1, Vrk1, Vsig4, Vsnl1, Vwf, Wasf1, Wasf2, Wdr47, Wdr6, Wif1, Wls, Wnk1, Wsb1, Wwox, Wwtr1, Xk, Yap1, Ybx3, Yes1,
Ypel1, Ythdc1, Ywhab, Ywhae, Ywhah, Ywhaz, Zbbx, Zbtb16, Zbtb20, Zc3h15, Zc3h7b, Zc3hav1, Zcchc24, Zdhhc11, Zeb2, Zfp36l1, Zfp36l2, Zhx2, Zhx3, Zmat4, Znhit3
